carbarsone
Homo sapiens, Harmonizome dataset LINCS L1000 CMAP Chemical Perturbation Consensus Signatures

Set type: small molecule perturbation
Association: gene-small molecule associations by differential expression of gene following small molecule perturbation
Measurement: gene expression by L1000 assay

Increased expression (2):
YME1L1 TMEM45A

Decreased expression (1):
- POLG2 (DNA polymerase gamma 2, accessory subunit)
